Set: BRD-A75517195_thiazolopyrimidine_PC3_24.0_h_40.0_um
Species: Homo sapiens
Database: Harmonizome dataset LINCS L1000 CMAP Signatures of Differentially Expressed Genes for Small Molecules
Set type: small molecule perturbation
Association: gene-small molecule associations by differential expression of gene following small molecule perturbation
Measurement: gene expression by L1000 assay

Increased expression (78):
- 1060P11.3
- AARS1 (alanyl-tRNA synthetase 1)
- AKR1C2 (aldo-keto reductase family 1 member C2)
- AKR1C3 (aldo-keto reductase family 1 member C3)
- ARG2 (arginase 2)
- ARHGEF2 (Rho/Rac guanine nucleotide exchange factor 2)
- ARNT2 (aryl hydrocarbon receptor nuclear translocator 2)
- ASNS (asparagine synthetase (glutamine-hydrolyzing))
- ATF4 (activating transcription factor 4)
- BTG1 (BTG anti-proliferation factor 1)
- CARS1 (cysteinyl-tRNA synthetase 1)
- CBS (cystathionine beta-synthase)
- CD55 (CD55 molecule (Cromer blood group))
- CDKN1A (cyclin dependent kinase inhibitor 1A)
- CEBPG (CCAAT enhancer binding protein gamma)
- CTH (cystathionine gamma-lyase)
- CXCL2 (C-X-C motif chemokine ligand 2)
- CXCL3 (C-X-C motif chemokine ligand 3)
- DDIT3 (DNA damage inducible transcript 3)
- DDIT4 (DNA damage inducible transcript 4)
- DENND1B (DENN domain containing 1B)
- EGFR (epidermal growth factor receptor)
- EIF2S2 (eukaryotic translation initiation factor 2 subunit beta)
- EIF4EBP1 (eukaryotic translation initiation factor 4E binding protein 1)
- EMP1 (epithelial membrane protein 1)
- ENPP2 (ectonucleotide pyrophosphatase/phosphodiesterase 2)
- EPS8 (EGFR pathway substrate 8, signaling adaptor)
- GADD45A (growth arrest and DNA damage inducible alpha)
- GARS1 (glycyl-tRNA synthetase 1)
- GDF15 (growth differentiation factor 15)
- GOT1 (glutamic-oxaloacetic transaminase 1)
- GTPBP2 (GTP binding protein 2)
- H1-0 (H1.0 linker histone)
- HERPUD1 (homocysteine inducible ER protein with ubiquitin like domain 1)
- HMOX1 (heme oxygenase 1)
- HSPA13 (heat shock protein family A (Hsp70) member 13)
- IARS1 (isoleucyl-tRNA synthetase 1)
- IER3 (immediate early response 3)
- IFRD1 (interferon related developmental regulator 1)
- INHBE (inhibin subunit beta E)
- LARP6 (La ribonucleoprotein 6, translational regulator)
- MARS1 (methionyl-tRNA synthetase 1)
- MAST4 (microtubule associated serine/threonine kinase family member 4)
- MTHFD2 (methylenetetrahydrofolate dehydrogenase (NADP+ dependent) 2, methenyltetrahydrofolate cyclohydrolase)
- NIT1 (nitrilase 1)
- NUPR1 (nuclear protein 1, transcriptional regulator)
- OGT (O-linked N-acetylglucosamine (GlcNAc) transferase)
- PCK2 (phosphoenolpyruvate carboxykinase 2, mitochondrial)
- PHGDH (phosphoglycerate dehydrogenase)
- PMAIP1 (phorbol-12-myristate-13-acetate-induced protein 1)
- PSAT1 (phosphoserine aminotransferase 1)
- PTEN (phosphatase and tensin homolog)
- PYCR1 (pyrroline-5-carboxylate reductase 1)
- RFNG (RFNG O-fucosylpeptide 3-beta-N-acetylglucosaminyltransferase)
- RND3 (Rho family GTPase 3)
- RPS6KA2 (ribosomal protein S6 kinase A2)
- RSL24D1 (ribosomal L24 domain containing 1)
- SARS1 (seryl-tRNA synthetase 1)
- SCG5 (secretogranin V)
- SHMT2 (serine hydroxymethyltransferase 2)
- SLC1A4 (solute carrier family 1 member 4)
- SLC1A5 (solute carrier family 1 member 5)
- SLC3A2 (solute carrier family 3 member 2)
- SLC7A1 (solute carrier family 7 member 1)
- SLC7A11 (solute carrier family 7 member 11)
- SLC7A5 (solute carrier family 7 member 5)
- SQSTM1 (sequestosome 1)
- STC2 (stanniocalcin 2)
- TARS1 (threonyl-tRNA synthetase 1)
- TCEA1 (transcription elongation factor A1)
- TIPARP (TCDD inducible poly(ADP-ribose) polymerase)
- TRIB3 (tribbles pseudokinase 3)
- UPP1 (uridine phosphorylase 1)
- WARS1 (tryptophanyl-tRNA synthetase 1)
- WIPI1 (WD repeat domain, phosphoinositide interacting 1)
- XBP1 (X-box binding protein 1)
- XPOT (exportin for tRNA)
- YARS1 (tyrosyl-tRNA synthetase 1)

Decreased expression (26):
BAG3 BNIP3 CALM1 CDC25A CKB DICER1 FASTKD5 GLIPR1 HLA-DQA1 HLA-DQB1 HSPB8 IGFBP3 KRT19 MARCKSL1 MCM4 MYH11 NRIP1 OAT PIK3R1 PLOD2 POLR2L SKP2 SOX4 SRSF6 TENT5A
TGM2
